# Genes Up-Regulated In Genes Changed In HDACi 106 Vs Vehicle Treated Healthy Donor Blood Cells GSE30933

Organism: Mus musculus
Source: Enrichr library HDSigDB Mouse 2021
Set type: gene signatures collected for Huntington's disease research
Resource: https://www.hdinhd.org/

Genes (1576):
Hrk, Tmem169, Tnnt1, Rnf114, Add3, Adarb1, Skap1, Foxo3, Vcf1, Cdkn2c, Acp6, Topors, Capn7, Septin4, Septin11, Pianp, Elmo2, Raph1, Ypel2, Ybx2, Flywch1, Slc22a17, Bivm, Galk2, Sh3bgrl2,
Pnn, Cfdp1, H2ac13, Cntnap1, Cyld, Slc75a1, Kcna3, Efna1, Synm, Zfp42, Tlcd5, Hnrnpll, Dact3, Tmem25, Pdp1, Cgn, Klhl32, Myadm, Lats2, Bag3, Shisa2, Rap2c, Tent4b, Elovl5, Hook1,
Spata2l, Lhpp, Rnf149, Smad5, Epb41, Rybp, Lrrc20, Birc3, Mst1, Lyst, Ankdd1a, Mical1, H2bc21, Tnfaip8l1, Lrch3, Ctnnal1, Cnn3, Slc25a23, Ccm2l, Dgkd, Slc16a11, Sstr3, Tnfrsf1b, Dcun1d1, Caly,
Gfpt2, Tnfsf9, Mrgbp, Cdk19, Oga, Col1a1, Arl6ip6, Samsn1, Sec24b, Serpinb2, Cd46, Acp1, Nek1, Grpel2, Il19, Il16, Tmem121, Nedd4, Cul3, Herpud2, Cab39, Sel1l3, Ulbp1, Spg7, Peli2,
Susd3, Tcaim, H2ac23, Fbxl14, Ss18l1, Insig1, F5, Prpf6, Mrps21, Rbm6, Perp, Coa5, Cnst, Serpinb7, Map3k7cl, Klrc1, Plekhh3, Sacm1l, Tc2n, Ddah2, Cited2, Pcsk5, Tspan7, Dchs1, Kmt2e,
Bambi, Rnase4, Htra1, Klf6, Ptger4, Niban1, Napb, Laptm4b, Nr1d2, Cldn12, Prrt2, Tpm1, Ddx3y, Armc1, Rab33b, Eif4g3, Mast1, Elf2, Hpd, Foxa3, Serinc3, Ypel5, Arl4a, Kmt2a, Mpzl1,
Tnfaip3, Mesp1, Marcksl1, Mapkapk2, Tmem71, Crygs, Fpr3, Phf20, Eps8, Pnpla2, Ptpra, Grk5, Klhdc2, Erbin, Pde7a, Spef2, Tbc1d8, Flnb, Npas1, Rbbp4, Sesn1, Agtpbp1, Tubg2, Ptch1, Ldhb,
Klrc2, Hsd17b7, Mxd4, Cep95, H2bc6, Fam107b, Map3k8, Ecrg4, Fam181b, Zswim1, Fgf9, Arhgef12, Pdcd6ip, Ephx2, Vnn1, Arglu1, Tm4sf1, Iqcn, Nosip, Egr1, Srsf6, Mecp2, Itm2b, Rai2, Wdr37,
Oxnad1, Dido1, Med29, Swt1, Gdpd3, Rbm17, Ap3s1, Slc16a10, Kdelr3, Cemip2, Uba3, Hivep2, Cyp1a1, Lama5, Nup54, Samd14, Jpt1, Cd9, Ppp1r13b, Msn, Fxyd2, Cbr3, Sdr39u1, Marchf7, Trim27,
Pomc, Herc1, Hps3, Aig1, Cxcr6, Hsd17b6, Jakmip3, Cox19, Mboat7, Saxo6, Spin1, Anxa11, Btf3, Cdca7l, Dnajc14, Csnk1e, Avpi1, Cxadr, Zmat3, Tmem70, Fam229b, Slc2a3, Mrps31, Rab12, Cd5,
Cracdl, Zdhhc19, Samd3, Ivns1abp, Card10, Fnbp1l, Rap1a, Mamld1, Fbxl16, Tle4, Tpp2, Sgce, Ttc21a, Tex14, Bmpr2, Cbx2, Ppm1b, Gpr65, Camsap2, Dock9, Gtf2ird1, Usp36, Atxn3, Sh3kbp1, Uspl1,
Rbms1, B4galt1, Zfp36l1, Pkn1, Apaf1, Adamts6, Crocc, Adcy3, Tmem158, Rundc3b, Cr2, Akap13, Vcan, Nae1, Pik3r1, Adamts4, Pik3cg, Nr3c2, Gmfg, Nptn, Fbxo34, Stx6, Cavin2, Plag1, Ppbp,
Pou4f1, Ccm2, Mknk2, Tshz3, Mgarp, Clybl, Gchfr, Casc3, Slc11a1, Zbtb25, Ttc17, Tasor, Rassf5, Phldb1, Rbm33, Cox20, Nrip1, Capn5, Irak2, Cdc42se1, Npm2, Mapre2, Rftn1, Nr4a2, Fam13b,
Phf20l1, Usp47, Tmem59l, P2ry10, Gclc, Serpini1, Ube4a, Snx1, Sun1, Smarcd3, Tceal9, Sorl1, Rras, Dennd10, Tmcc2, Klhl3, Purb, Fam76b, Slc4a8, Fxyd7, Tead2, Uba6, Slc17a5, Rdh11, Marchf6,
Gtf2a1, Hpse, Jarid2, Arrdc2, Abraxas1, Fignl1, Dnajb2, Slc38a2, Dennd6a, Arap2, Aasdh, Dcakd, Plcd1, Fsd1, Cdc42se2, Ier5, Tmem14a, Hs2st1, Tmem44, Hsd17b11, Rasa3, Gphn, Rsu1, Dpysl4, Zdhhc9,
Prxl2a, Ntn5, Abhd17b, Erbb3, Tsnax, Nmt2, Ppp4r2, Pbxip1, Rgs1, Nrbp2, Pip4k2b, Hjv, Pias3, Plek2, Usp32, Flt4, Plaat3, Rbfox2, Cbx4, Haus2, Ctsf, Rock1, Sh3bp4, Radx, Odad3,
Cdc50b, Stag1, Zfp90, Dnajb14, Timp1, Ntng2, Tut7, Chgb, Nrtn, Ahdc1, Cpt1c, Stpg1, Eapp, Mep1a, Creb1, Hebp2, Nrcam, Gga2, H2bc12, Ppp3ca, Nrgn, Sh3yl1, Arl6ip5, Glipr2, Osbpl8,
Bnipl, Kbtbd11, Selenom, Tuft1, Rpap3, H2ac12, H2ac22, Siah3, Srsf5, Zbtb44, Eci3, Pde3b, Mcm8, Ammecr1l, Gid8, Ern1, Adcy4, Clk1, G3bp2, Sephs2, Chchd7, Grin3b, Mmrn1, Camk2g, Rgs2,
Abtb1, Sucnr1, Rsbn1l, Rab3ip, Rnd1, Arid4b, Wfs1, Yap1, Cnfn, Gng7, Rpp25, Mtpn, Ubald2, Fcrlb, Slain1, Rnf38, Qpct, Hif1a, Daglb, Cnot8, P3h3, Rhoc, Taf9b, Brwd1, Mxra7,
Wac, Nckipsd, Pcmtd1, Ankrd6, Elapor1, Coro6, Acvr1, Ddit4, Hsdl2, Rap1b, Ssr3, Picalm, Hook2, Cbx7, Epha1, Snrpn, Thbs1, Uhmk1, Map4k4, Arfgef1, Ncoa3, Gprasp3, Ccl20, Gna13, Sirt1,
Col18a1, Dnaaf2, Ankhd1, Ccnb1ip1, Pkn3, Rab27a, Rgs9, Birc2, Rcn2, Map1lc3b, Nipal3, Cyp1a2, Stat4, H2aj, Yaf2, Lrrc56, Mxi1, Sort1, Anxa1, Prune1, Fbln2, Zfp2, Cep68, Ptpn12, Rcbtb2,
Asprv1, Plekhf1, Stk17b, Spry1, Gpc2, Setd6, Rraga, Kiz, Chsy1, Cnn2, Susd4, Mtmr6, Smagp, Arrdc3, Sit1, Cdk2, Gadd45a, Wtap, Fam131a, Mt3, Fam117b, Fgf11, Adipor2, Rlf, H2bc18,
Cdc14b, Casp8, Mturn, Dixdc1, Krt2, Tmem145, Scamp5, Slfn5, Morf4l1, Mob3b, Zfand1, Smim14, Tgfbr3, Praf2, Robo3, Khdrbs3, Cd300lb, Ogt, Dlg4, Mtf2, Zbtb21, Hnrnph1, Malt1, Igip, Trim6,
Hsf2, Rsl24d1, Cdkn2aip, Itm2a, Pask, Morc4, Dkk3, Sytl3, Abcg1, Ccdc112, S1pr1, Dpysl3, Cep85l, Nmb, Pura, Icam2, Nrxn2, Efna4, Plp2, Ckb, Flcn, Pde4d, B4galt4, Tob1, Srd5a1,
Vezf1, Trim12a, Sptbn1, Baiap2l1, Rsrp1, Fyn, Tnfsf4, Lrrc8d, Vamp1, Brk1, Polr3gl, Jak1, Ppp1r12a, Trim23, Gprin3, Srxn1, Strbp, Insig2, Fez1, Adgra2, Lrp11, Klrd1, Dusp8, F11r, Katnal1,
Scoc, Pcnx2, Papss1, Pag1, Ppp3r1, Rapgef1, Prkaa1, Fan1, Slc39a6, Foxn2, Hes6, Gabbr1, Vwf, Pde4a, Fam168b, Phax, Dusp1, Crip2, Yy1, Clec2f, Clec1b, Zcchc24, Elfn2, Gnl1, Cpeb3,
Ugcg, Map4k5, Arid4a, Mapk3, Pcgf2, Eno2, Paxbp1, Rhobtb3, Mef2d, Mllt10, Zmym5, Wdr26, Slc25a37, Gls, Gspt2, Mbp, Adamtsl5, Spon1, Chd7, Rab11fip1, Nfia, Gtf2b, Prdm8, Fam53c, Pdcd4,
Msrb3, Syngr1, Olig1, Tsc22d3, Adgrl1, Dll3, Ist1, Lrrc1, Fbxo3, Poglut2, Dlk2, Dpep3, Gna11, Ndfip2, Hnrnpdl, Chd1, Itgb7, Atl1, Ccdc92, Ltc4s, Gpc3, Borcs6, Sp3, Tpst1, Fam241b,
Gk5, Ube2h, Tshz1, Fads3, Jmjd1c, Sap18, Plekhh2, Phf13, Tceal5, Olig2, Enpp4, Ppp4r4, Tgfbr2, Poc1b, Gpr18, Mageh1, Nipbl, Svil, Prdm1, Nfil3, Rap1gap, Gcat, Amfr, Tubb3, Ythdc1,
Enpp5, Stag3, Gpr171, Coq3, Fance, Crbn, Epb41l5, Prkra, Ttc3, Gng11, Agrn, Elapor2, Trappc8, Map3k2, Msx1, Ppp3cb, Tmem245, Stard10, Magt1, L3mbtl3, Eef1a2, Ccna1, Nr3c1, Nkx3-1, Pgrmc2,
Apba2, Trnp1, Asap3, Sox18, Eva1c, Rpl39l, Rnf24, Lypd3, Isyna1, Zscan21, Atp6v0e2, Chst7, Ube2v2, Tnfrsf12a, Msmo1, Ndfip1, Gramd1c, Arhgap12, Son, Snrnp48, Cldn7, Nsmf, Taf15, Nck2, Trip10,
Mllt11, Cnga1, Cyp2r1, Tut4, Plxdc1, Ccr9, Ica1, Cry1, Btg1, Txndc9, Slc30a7, Bicdl1, Sar1a, Tmem123, Tmem41b, Asf1a, Dctn6, Sirt4, Prkd3, Csnk1a1, Cd44, Ptgs2, Tbl1xr1, Ak1, Pak1,
Garre1, Zfr, Lrif1, Gpd1l, Tnip3, Pigx, Evi2a, Ptk2b, Bloc1s4, Dusp16, Scaf8, Ypel4, Sp100, Dyrk3, Dusp2, Tlcd3b, Faf1, Pten, Gipc1, Foxd1, Vps36, Cdkn1b, Rrn3, Csrnp1, Cachd1,
Frmd8, Pcsk1n, Cdc42ep5, Tm7sf3, Ring1, Zdhhc13, Cgrrf1, Camsap1, Ube2b, Jup, Septin6, Sema4d, Themis2, Fam50a, Tmem74b, Nucks1, Utp23, Ctr9, Dbt, Snrk, Slco4c1, Foxd2, Bcl6, Tmem154, Slc16a3,
Eid2, Zbtb20, Rps6ka3, Slc25a29, Foxo1, Sting1, Leprotl1, Dhdh, Sf3b1, Fbxo9, Mdm4, Olr1, Krt18, Ank3, Palld, Mrfap1, Dock3, Rnf144a, Gtpbp8, Camk4, Hexim1, Wdr47, Plcd3, Lratd2, Rcn3,
Btg2, Depp1, Wnt1, Dcxr, Vhl, Tra2a, Tspan9, Podxl2, Ppdpf, Nlrp3, Cdc37l1, Klhl24, Rab37, Gdpd5, Zfand6, Igsf3, Tceal3, Reep5, Ssh1, Vapa, Nudt10, Galr2, Clip3, Ocel1, Gpcpd1,
Lilra5, Atg5, Gmcl1, Rtn2, Bcl11b, Dexi, Cirsr, Itga1, Sirpa, Usp49, Csnk1g3, Cep70, Fam117a, Dynlt3, Actrt3, Zp3, Rad21, Axin2, Nabp1, Hacd3, Il6st, Nectin3, Pfkfb2, Espn, Abca7,
Tmem45b, Dnm3, Srgn, Caprin2, Cebpz, Lbh, Ncoa7, Slc26a6, Ang6, Notch1, Elovl4, Gprasp2, Nlgn2, Sv2a, Ryk, Pllp, Npat, Hdac3, Mfhas1, Rrm2b, Prkag2, Mtmr11, Nfe2, Arhgef7, Rps18,
Arih2, Stmn3, Kmt2c, Cxcr2, Foxo4, Alpi, Myom1, Ccser2, Eif2ak4, Nedd4l, Clec12a, Mtarc1, Klc1, Slc72a1, Ccdc66, Stim2, Cxcr5, Ccdc28a, Cklf, Lpar6, Peli1, Reep6, Rassf1, Gad1, Gpr160,
Rictor, Chd9, Bspry, Ly9, Cep350, Prrt3, Scg3, Bex3, Dennd2c, Psip1, Dcaf6, Cln5, Polr1d, Nfx1, Gzma, Cyp1b1, Nfkbiz, Cdkn1c, Map3k6, Smad7, Cdc42ep4, Slamf6, Ppfia3, Metrn, Ankrd55,
Ptgr1, Klf2, Dusp14, Mrps6, Klhl22, Pknox1, Syp, Scnn1a, Nscme3l, Golm2, Atp1b2, Arid2, Tmem50a, Hoxb7, Wdr54, Nrip3, Lyrm7, Jsrp1, Synj2, Atp23, Slc38a1, Arl4c, Matr3, Slc25a4, Tent5c,
Atp7b, Yes1, Abhd8, Cxxc4, Cdc42ep3, Klrg1, Jaml, Asb6, Scarf2, Slc5a3, Elf1, Rbbp7, Lmbrd1, Mtss1, Mphosph8, Il18, Phf3, Eef1d, Aqp3, Ccdc186, Plekha1, Nampt, Sp140, Pkia, Ets1,
Arhgef10, Ubqlnl, Foxj3, Ppp1r2, Il24, Fli1, Nlrp12, Lnx2, Fpr1, Stk26, Upk1a, N4bp2, Pnisr, Ctnnb1, Zmym2, Crip1, Sox8, Sgip1, Wnt5a, Dnajc18, Stx1a, Sox4, Pcyox1, Rabgef1, Arhgap32,
Adnp2, Serinc5, Rab3c, Prpsap2, Cytip, Kbtbd3, F2rl1, Gtf2a1l, Rps6ka5, Zbtb16, Fer, Aldoc, Etv3, Acsl4, Trim7, Myh9, Gsto2, Mansc1, Prkca, Wnt10b, Cyp2u1, Nrm, Hpcal4, Rock2, Depdc7,
Maged2, Cd2ap, Asgr1, Tmem106c, Slc35e1, Slc17a7, Pds5b, Sh2d1a, Calml4, Rasgrp1, Bcl9, Mylip, Nck1, Prkcb, Myo1c, Sytl2, Fam8a1, Rev1, Nufip2, Fndc11, Atp2b4, Pias1, Rpl13, Cavin1, Avil,
Hey1, Ralgps1, Plac8, Cd53, Tuba4a, Cdkl3, Tlk1, Gkap1, Chmp1b, Pip4p2, Panx2, H3c13, Trmt10c, Zbtb43, Tgfbr1, Ranbp6, Dynll2, Icam4, Eml4, Pcmt1, Kcns1, Mgp, Syt11, Epg5, Nkd2,
Them6, Akirin1, Pafah1b3, Acap2, Tktl1, Nkiras1, Nckap1, Pgap2, Wnk1, Pgbd1, Cdk9, Helq, Smad3, Fyco1, Fbln5, Lrig1, Pls1, Gstm2, Alcam, Atp8b2, Mpzl2, Hspa2, Utp3, Frmd6, Mfge8,
Pmepa1, Cds1, Trappc2b, Dhrs13, Pomgnt2, Cd82, Mbnl1, Reck, Tsc22d1, Gpn2, Zdhhc11, Tbc1d15, Gse1, Ptp4a3, Pros1, Sos2, Josd1, Extl2, Irs2, Atp6v0a1, Itm2c, Kat8, Adrb2, Ypel3, Il3ra,
Satb1, Trim69, N4bp2l2, Aff4, Zcchc7, Kank3, Ric8b, Izumo4, Zfp14, Zranb2, Camta1, Tulp4, Nod2, Ndrg2, Rtn3, L2hgdh, Tcf7, Lsmem1, Pfn2, Cxcl5, Cd55, Tubd1, Bcor, Pik3c2a, Il20,
Eif5a2, Errfi1, Tsen15, Cmtm4, Pcbd2, Plekha5, Cpeb1, Wdr82, Pid1, Fbxl5, H2ac4, Arfip1, Tesl2, Dnhd1, Tspyl2, Irf6, Crebzf, Tbl1x, Cxcr4, Nin, Jun, Dusp6, Tagap, Sdhaf3, St6gal1,
Fhod1, Rcor2, Ypel1, Amd1, Abhd18, Klf9, Akap17b, Rara, Lef1, Rab22a, Dyrk2, Ggh, Tceal8, Ppp6r3, Nxpe3, Tiparp, Ndrg3, Mettl9, Slc44a1, Filip1l, Pcmtd2, Clec5a, Zbtb40, Nudt21, Amot,
Cd96, Epdr1, Cyfip2, Sf1, Casp8ap2, B4galnt4, Cdc14a, Fermt2, Zfp36, Dnajc28, Lrg1, Myh10, Gfi1, Bet1l, Prr14, Rps6kb1, Lzts3, Fpr-rs7, Id2, Ccnc, Clstn3, Aplp2, Ankrd10, Rasgef1a, Il18r1,
Ap3m2, Ppp1cb, Armcx2, Wdr33, Slc25a25, Cggbp1, Pkn2, Erp27, Klf12, Meis3, Camk2n1, Cdc7, Nr2f6, Lcor, Ifrd1, Polr2j, Phip, Gpx3, Hecw2, Ablim1, Rasa2, Ahr, Speg, Ascc1, Tsc22d2,
Bmf, Myo1d, Cysltr1, Sfmbt2, Ddx3x, Rell2, Cd69, Usp48, Dek, Crispld2, Ifngr1, Stxbp3, Pgm2l1, Tmem52b, Atxn1, Slitrk4, Nipa1, Arg2, Fbxo32, Ccdc106, Fos, Glce, Wipi1, Arap3, Ephb6,
Mkln1, Ifnar2, Rassf3, Efnb2, Sp4, Ezr, Dok4, Socs3, Rpa1, Helz, Spink2, Ptk2, Prkab2, Sbk1, Nbr1, Klf10, Trem1, Ppip5k1, Gpat3, Dbn1, Arl14ep, Nek7, Tmem120a, Elovl3, Tspan5,
Pam, Taf7, Pcbp2, Brd4, Tubb4a, Rpl37rt, H2bc14, Slc41a3, Rars2, Atp6v1e2, H2bc15, Dll1, Itgb1, Med1, Armcx3, Ddx50, Brsk2, Rln1, Sav1, Pygo2, Pth2, Il10ra, Fxyd1, Cpt1b, Tjp3,
Fzd3, Cpd, Rab11fip5, Runx2, Nol9, Bach2, Zranb1, Cadm4, Setd2, Snn, Pfkfb4, R3hcc1l, Gng8, Jag2, Mex3d, Pde6d, Cib2, Tank, Vipr1, Jazf1, Habp4, Kdm5a, Zc3hav1, Nde1, Ado,
Trpc1, Pde5a, Sec62, Dhx40, Zc2hc1a, Rbl2, Cyth1, Retreg1, Rapgef3, Nktr, Unc45a, Snap23, Zbtb4, Prr7, Rb1cc1, Nfrkb, Pphln1, Vamp4, Cbl, Asns, Rcor3, Rims3, Fyttd1, Septin3, Ckap2,
Uap1, Mxd1, Fdft1, Ptp4a1, Bnip3l, Rnf122, Ppfibp1, Slco3a1, Spopl, Fgfr1op2, Tafa1, Kras, Mex3b, Cd86, Naa16, Papln, Ube2d3, Trps1, Maoa, Zhx3, Myt1, Arl3, Acyp1, Ier3, Cdr2,
Synrg, Serp1, Tgfa, Ccny, Slc25a51, Scand1, Catsper2, Calcoco1, Dclre1a, Usp34, Card19, Apold1, Pik3cb, Foxc1, Gng2, Ovgp1, Synj1, Pdzd4, Il7r, Tnrc6b, Adam28, Snrpd3, Ppp1r13l, Dr1, Vcl,
Uimc1, Zyx, Trim2, Il17ra, Sbds, Fhl1, Madd, Iscu, B4gat1, Kat6a, Tcea3, Phlpp2, Rgs18, Ets2, Clcn3, Myom2, Wwp1, Fam184a, Ago2, Fam13a, Samd1, Rem2, St8sia4, Ptpn22, Ubac2,
Serpine2, Clic5, Map4k2, Rnf157, Col9a2, Themis, Patj, Tnfrsf10b, Pnma2, Tle3, Cerk, Sp1, Cadm1, Cdh23, Ccr4, Anapc16, Foxp4, Usp1, Tcfl5, Rbbp5, Bmerb1, Lmbr1l, Tex30, Snai3, Irf2bp2,
Hectd2, Ppm1n, Id3, Amn1, Trib2, Rab24, Cdc16, Spats2, Nmrk1, Adprm, Ppp4r3a, Usp33, Gal3st4, Serinc1, Gamt, Cubn, Tspan2, Slc35a1, Ccnt1, Rala, Fam216a, Hltf, Qtman, Tmem167b, Rasal1,
Kiss1r

Study: GSE30933
